Organism: Mus musculus
Source: Enrichr library HDSigDB Mouse 2021
Set type: gene signatures collected for Huntington's disease research
Resource: https://www.hdinhd.org/

Genes (692):
Bsg, Fip1l1, Mtm1, Pdap1, Rsph4a, Cox7c, Ankfy1, Dlat, Birc2, Cfap97d1, Hspa12a, Cnbp, Zfyve16, Slc1a6, Ddt, Kcnb2, Brk1, Msmo1, Dmxl1, Exoc7, Slc25a5, Agap3, Rph3a, Acy1, Qsox1,
Arhgap26, Emc1, Mapk6, Osbpl10, Itpka, Arl5c, Arhgdia, Snca, Hsp90aa1, Serbp1, Traf3, Hace1, Notch1, Cul9, Gpr155, Slc35b4, Glrx, Nr2c1, Eif4h, Bex6, Sec24a, Tbcc, Bche, Abcg1, Hnrnpf,
Trim32, Rap1a, Eefsec, Adam9, Zw10, Stk32b, Vsnl1, Fdps, Eif4ebp2, Abcf3, Lamp2, Atp6v1g2, Cert1, Unc93b1, Dars2, Mapre3, Rps16, Actg1, Mcm7, Thrap3, Krt83, Cmtr1, Foxp4, Me1, Frmd6,
Ttpa, Calu, Trappc8, Actc1, Ssna1, Dgke, Mecr, Rplp2-ps1, Cldn11, Dynlrb2, Elavl1, Slc8a2, Nup133, Edem2, Ppp1r18, Mcfd2, Sptbn2, Hnrnpdl, Tor4a, Uqcc1, Smim1, Abcb4, Decr1, Hdhd5, Mvd,
Yars2, Tpm1, Ptx3, Bcap29, Gstm7, Tpm2, Dgkz, Acap2, Krt81, Grin2d, Stum, Calm2, Inpp4b, Mrpl21, Apobr, Atp2b2, Vamp2, Ubqln2, Eef1d, Camk2n1, St8sia3, Smg6, Lin7a, Naxe, Kdm3a,
Hopx, Sdc3, Krt28, Nup160, Parp14, Clcn7, Man2a1, Stx7, Xylt1, Thnsl1, Camkk2, Nucb1, Zcchc13, Msh2, Nos3, Usp7, Mtf1, Atp2b4, Wdr35, Wrap73, Tppp3, Smyd3, Ascc1, Sgk3, Aqp4,
Tom1l2, Niban2, Hsp90ab1, Hpcal4, Tapt1, Scyl1, Sptb, Palld, Fkbp15, Rchy1, Basp1, Ythdf3, Smn1, Ppid, Cotl1, Lyn, Necap1, Arf5, Rbmxl2, Tmsb15a, Kdsr, Plpp2, Rpl24, Tardbp, Ift46,
Clip2, Tmem266, Coa4, Agfg1, Pi4k2a, Myh7, Lrrc59, Lrrk2, Actb, Msrb3, Lrrc28, Psmb2, Snx25, Csnk1g3, Iqsec2, Stx18, Lrrc47, Tppp2, Elf2, Gdpd1, Asah1, Tcf7, Nup93, mt-Nd3, Dagla,
Sik3, Abcg2, Thsd4, Plcb4, Abcf2, Rbm26, Cnot10, Nucleolin, Mtmr11, Septin7, Prmt1, Mrps15, Avl9, Elmod2, Nme3, Dock5, Tnfrsf21, Myl12b, Tapbpl, Ctsd, Gdap2, Lrrc42, Cdca3, Hspbp1, Wbp11,
Syt12, Pkia, Cltb, Cyb5b, Dgcr8, Calm3, Timm13, Pacsin1, Dazap2, Dmd, Arl5b, Trmt112, Trpm3, Mark3, Clmn, Pdxp, Kidins220, Birc3, Pop1, Map4k3, Septin5, Usp12, Cfap69, Zc3h15, C1qbp,
Rps8, B3galt5, Gstm5, Umps, Snx18, Sh3glb2, Kifc5b, Tmf1, Sphk1, Cycs, Ywhag, Map4, Chchd1, Epb41, Ndufb8, Bloc1s1, Tmem67, Wwp2, Jun, Farsb, Dnph1, Mrps16, Nipal1, Odr4, Homer3,
Brd1, Scyl2, Apoa2, Map3k20, Ciapin1, Cartpt, Clint1, Map2, Slc18a2, Dld, Gmps, Sipa1, Cald1, Ahsg, Moxd1, Mcm3, Rdh14, Tcf7l2, Dnah5, Sf3b1, Vps53, Sorbs1, Vamp4, Il36g, Dnaja2,
Ttc32, Sephs1, Ywhaq, Ahctf1, Eri3, Spag6l, Dhx36, Serping1, Gng2, Immt, Caprin1, Naalad2, Rab6b, Iars2, Tbc1d14, Ndufv3, Pcbp2, Nptn, Atp6v0d2, Ube2h, Cep70, Vps8, Gprin1, Slc25a25, Fam120c,
Dner, Hipk3, Atp2a3, Vps29, Rgs8, Gucy1b1, Fryl, Cttn, Ptprc, Baiap2, Olr1, Ocrl, Tgfbr1, Szrd1, Card9, Hsd17b11, Def6, Dcn, Mcf2l, Septin3, Rnf121, Stx17, Tbcb, Fabp5, Nrip3,
Vwa7, Nos1, Pi4k2b, Capzb, Eps8l2, Thoc2l, Ncam1, Bola1, Tmsb4x, Arhgef25, Thada, Ctnnbl1, Gabarap, Stx1b, Itgav, Smchd1, Uba2, Klhl25, Mettl14, Vps28, Mturn, Mief2, Cpne9, Mars2, Prpf31,
Ndufaf4, Tril, Sympk, Aldh3a2, Zbtb3, Pygl, Scly, Cryab, Mtss1, Anxa7, Exosc3, Usp19, Suclg1, Mrpl20, Phyhip, Hspa12b, Neu1, Lrig1, Nt5c, Slc7a14, Tax1bp3, Prps1, Brap, Cops5, Mapk4,
Pgrmc2, Hspg2, Dkc1, Slc46a1, Lrrc4b, Tial1, Mb21d2, Hk1, Matr3, Napa, Sh3bgrl2, Gap43, Sae1, Mfsd6, Twf2, Kcnip4, Cul2, Idh3b, Vamp8, Vdac3, Slc4a2, Cdadc1, Pld1, Aldh18a1, Sir2l1,
Gnai1, Prkcg, Txndc15, Lin7c, Rnpc3, Cp, Dlg2, Strn3, Ccnk, Kctd12, Klf13, Mindy3, Blmh, Hectd4, Gcsh, Maob, Tpk1, Parp2, Pomgnt1, Asf1b, Fxr2, Gmeb2, Cdc20, Kcnma1, Hif1a,
Efna2, Vps35, Cab39l, Ammecr1, Eci3, Esam, Snx33, Lrpap1, Klc2, Reln, Plcl2, Ipo4, Bbip1, Med29, Pik3ca, Rtca, Gtf3c3, Sdr39u1, Cdhr4, Ttc38, Uqcr10, Serinc1, Pvalb, Eif1, Dram1,
Sec24c, Cad, Nfatc2, Birc6, Rftn1, Arhgap27, Adgre1, Fuca2, Sergef, Zscan25, Inpp5e, Tekt3, Ppp1r12c, Fbxl19, Cdkn1c, Ebf1, Pcp2, Ywhae, Gripap1, Krt27, Ppp2r3c, Ywhah, Vgf, Gtf3c1, Psmg1,
Camk2d, Dhrs4, Upf1, Gcn1, Ybx3, Rcbtb1, Ctps2, Nbea, Osbpl11, Ebf4, Ccar2, Sgcd, Tsc1, Ptbp1, Ndc80, Ilk, Hapln2, Mcm4, Inpp4a, Erp29, Slc25a13, Clcn2, Hsd17b13, Mad2l1bp, Vipas39,
Camk2a, Erc1, Washc5, Hnrnpa0, Ppp1r16b, Tamalin, Patj, Ccdc187, Zfand2a, Aspscr1, Pgrmc1, Grik2, Tanc1, Tmem259, Slc25a12, Lef1, Slc40a1, Xkr7, Cep135, Aar2, Kctd7, Rbm38, Mtss2, Hivep1, Sin3a,
Nyap1, Amt, Prpsap2, Slc25a16, Apoa1, Cystm1, Dis3, Prdx1, Casp3, Haus5, Blvra, Dgat2, Mapk8ip3, Farsa, Zfr2, Bcap31, Rps28, Snrnp35, Plekha3, Slc6a9, Pcyt2, Cog6, Acvr1c, Stx2, Atpaf1,
Myl6b, Tesc, Lifr, Khk, Tor1a, Bri3bp, Abcb7, Rbm24, Rimbp2, Nipa2, Lmnb1, Sirt2, Ddx18, Crat, Ptma, Snx9, Barhl2, Rragd, Mipep, Plekhd1, Tmed8, Rnft1, Elf3, Eml3, Aasdhppt,
Idi1-ps1, Mocs2, C3, Arl6, Trps1, Scaf8, Fetub, Ube2e3, Smarcal1, Rps27, Card19, Sec23b, Siral2, Map3k15, Arhgef10l, Mst1r, Bard1, Phka1, Mdga2, Rbx1, Zgpat, Pds5b, Brinp2, Crtc2, Ctse,
Rab32, Stim2, Galnt12, Ccdc40, Dock1, Bcl2l13, Acly, Srl, Bcas3, Angel2, Gpm6a, Tmem106b, Grid2, Ccdc120, Arpc5l, Srsf1, Nufip1, Lrp6, Aldob, Xpot, Pald1, Arhgap35, Calb1, Aif1, Mapk8,
Znfx1, Ddx19a, Zfpm2, Folh1, Mrps9, Tmed9, Ube2j1, Eif1ad, Ppp1r8, Rngtt, Nup210, Atp6ap2, Clip1, Chst1, Il1rapl2, Snap25, Gabbr2, Tmprss13, Lasp1, Ing1, L3mbtl3, Prkab2, Rnaseh2b, Slc6a6, Nefm,
Fbxw4, Dph6, Pdcd5, Cyb5r1, Sri, Tpm4, Nudt21, Kif6, Cplx1, Calm1, Nup88, Itga3, Tor1aip1, M6pr, Gna12, Trappc11, Pard6g

Gene list: Differentially Expressed Soluble Proteins In Cerebellum Of 12 Wk R6/2 Mice PXD004973
